Organism: Homo sapiens
Source: Harmonizome dataset LINCS L1000 CMAP CRISPR Knockout Consensus Signatures
Set type: gene perturbation
Association: gene-gene associations by differential expression of gene A following perturbation of gene B
Measurement: gene expression by L1000 assay

Increased expression (250):
RPS4Y1 FIS1 PCP4 CD320 OLFM4 HMGB3 MS4A6A ID1 AKR7A2 DLGAP5 HMGB1 PRDX2 ESR1 DCXR WASHC4 PPA2 BST2 PLN MAD2L1 TMEM106B LSM2 EIF1AY ALDH1A2 MYO5C POLE2
FXYD6 TMEM106C NCAPD3 BCHE SEC23A REG3A NETO2 C1orf54 COQ2 CCNA2 RPA3 FBXO5 THYN1 FASN JPT2 ZNF423 LSM5 RESF1 JCHAIN CCNB2 RNASE1 TRMT5 NMU GINS2 LBR
NUSAP1 TXNDC9 DDHD2 MDK ESD HOXB6 ITGAE SCNN1A SFTPB RARRES2 BIRC5 NBL1 MGP NELL2 SPC25 ANP32E PSRC1 TYROBP TMSB15A PTGIS NDC80 OIP5 HADHA CST3 CD93
LTA4H KIF11 GGH PAFAH1B1 PBX1 DACH1 SERPINF1 SCG5 RBBP8 TBL1X WDR7 PPP3CB LRIG1 TNFAIP8 IGFBP2 GINS1 KANK2 CDK1 FGL2 RAB38 KLHL23 OLFM1 FOXF1 DPYD LEPR
TOP2A ZDHHC4 CDC42EP3 RACGAP1 DPY19L1 AKR7A3 KDM5D TYMS CAV1 EPHB2 NIPSNAP2 REG1B AURKA USP48 ELOVL6 RGS5 VEZF1 RLIG1 GNG10 C1QB LDB2 ACAT2 COMMD8 FBLN1 C7
HMGB2 KIF20A SUCLG2 RAMP1 COPS4 SLC37A4 SKIC8 SLC27A5 GRB14 HOXB2 ADGRF5 ATF1 PIMREG ARL3 NSL1 ADISSP PRDX4 MAOA KIF14 RAPSN CD302 REG1A TRAPPC2L CHKB SUB1
HMMR CKAP2 TMX4 RBX1 MAP2K6 TGM2 LTBP1 MRPL12 HNRNPA3 KIAA0232 PARPBP DBF4 IGFBP5 HMGN2 NUCKS1 SLIT2 ARG2 NXN POLR2L PSMA2 TMEM126B PAK1IP1 NCAPD2 ADAM9 MICU2
NDUFB6 LST1 DHRS3 CBX3 ENPP2 SETMAR CAPZB LSM6 TMEM14B COMMD10 ENTPD1 AZF1 RRM2 TMEM168 FKBP1B VWF MED28 CAND1 ARID4A VPS72 NEIL3 LPCAT1 LMO3 PSIP1 MCM6
ALDH2 HYOU1 SRP9 SEPHS1 MECOM IQGAP2 PBK PLK1 LIPT1 MSX1 ISYNA1 ASPM TPGS2 PCLAF TADA2A GTSE1 HOXA11 TMX1 RHOB STMN1 NEK2 NCAPG FXYD1 ANKRD49 THAP12
NPM3 KIF18A DPT GUCY1B1 SUCLA2 CEP68 CD81 SRSF1 ICAM2 CCND2 ESPL1 COXFA4 IFT81 B3GNT1 SMC2 RPS5 C1QA MRTFB DEGS1 PRIM1 RPS6KA2 RHOT1 ZBTB18 CETN2 ELOVL5

Decreased expression (249):
DNAJA3, KRT17, KRT14, CXCL8, MAP7, KRT23, HSPA1A, TM4SF1, CRYAB, MVP, KRT5, HMOX1, S100A8, FABP4, PERP, SERPINB5, GABRP, CRISP3, NEAT1, TRIM29, SOX9, CDKN1A, AQP3, ADM, TCTA,
RRAGD, CLTB, CA2, DKK1, SLPI, PTGS2, ATF3, SGK1, TUBB2A, RHOBTB3, SERPINE2, DSP, S100A10, PDZK1IP1, CXCL5, CD59, PI3, SAT1, ABLIM1, APOD, BAMBI, FN1, ASS1, TNIP1, CSTA,
MYBPC1, DNAJB2, HMGCS2, CHI3L2, PPP1R15A, KRT15, RFTN1, TNFAIP3, MT1X, NPAS2, GADD45A, OXTR, CD55, SERPINB2, S100A9, KRT7, CST1, ZMAT3, TUFT1, FMO1, FABP7, KRT16, S100A7, TENT5A, FABP5,
INHBA, RUNX1, SCGB2A2, KRT6B, PROM1, IKBKE, ELF5, STC2, KRT6A, RGS13, KLF4, SNAI2, H2BC12, NEU1, TNFAIP6, ANXA1, SERPINB1, IL1RN, TIPARP, C3, IL6, TSPAN8, KLK10, S100P, AHNAK,
HS2ST1, WWC1, ADO, IER5, CX3CR1, ISG20, LYPD3, PIP, SOX10, CEBPB, PPL, DDX21, ANXA2P2, PITX3, JUNB, ECM1, ANGPT1, KYNU, SCGB2A1, ITGA6, FXYD3, HACD1, DLK1, DAB2, COBL,
THBS2, MFAP3L, F3, LCP1, POSTN, MMP7, PADI2, FOXC1, DHRS2, SPRR3, MAP4K4, TIMM22, MAP1LC3B, RNF128, SIK1, BTG1, MARCHF3, TUBA4A, BIK, ACTA2, RELB, CALML3, QPCT, KLF5, MICAL2,
KRT19, H2AC6, CLDN8, ETHE1, CCDC6, SLC2A10, SH3GLB1, MIA, TGFA, SPRR1B, PLK2, BICC1, NCALD, TRAF3IP2, UPK1B, SPRR2B, MAFF, PIP4K2C, PKP1, ARHGEF2, HTATIP2, H2BC5, SLC39A14, NCOA3, LTF,
CYB5R1, RAB29, CXCL1, S100A11, SEMA5A, XIC, TNFRSF10B, HSPA2, SWAP70, PPIF, BBOX1, CTSD, INPP4B, TCN1, SDC4, SPHK1, RET, MT1HL1, RRAGC, MAGEA3, GRN, NRCAM, TSPO, LAMA3, CCNA1,
SPRR1A, TACSTD2, ELL2, ITPRID2, S100A2, CAPN3, POPDC3, WIPI1, TPD52L1, CTSA, IRAG2, RASGRP3, SOWAHC, GRB7, ROPN1B, HEY1, GUCY2C, ABCA8, KLK11, RCAN1, PHIP, DSG3, BEX3, BAALC, ZFP36,
SLC2A1, BHLHE41, EZR, TAP1, POLDIP2, HSD17B2, FGF1, KLF2, CLDN10, PHLDA2, EN1, ABHD4, PGAP3, DNAJC6, TNFRSF12A, FTH1, PPP1R3C, FOSL1, SCEL, LIF, SLC2A6, MYH9, ADAMTS1, MT2A

Gene set: CDHR3
cadherin related family member 3 (NCBI Entrez Gene Database, 222256)
Link: https://ncbi.nlm.nih.gov/gene/222256
